LJP006 LNCAP 24H-WZ-4-145-0.37
Homo sapiens, Enrichr library LINCS L1000 Chem Pert

Set type: genes differentially expressed after treatment with a drug or compound
Resource: https://clue.io/

Up-regulated or higher (58):
- ACSL5 (acyl-CoA synthetase long chain family member 5)
- ADGRF5 (adhesion G protein-coupled receptor F5)
- AGR2 (anterior gradient 2, protein disulphide isomerase family member)
- APOD (apolipoprotein D)
- BASP1 (brain abundant membrane attached signal protein 1)
- BIK (BCL2 interacting killer)
- BTG1 (BTG anti-proliferation factor 1)
- CD74 (CD74 molecule)
- CNDP2 (carnosine dipeptidase 2)
- COL1A1 (collagen type I alpha 1 chain)
- COQ8A (coenzyme Q8A)
- CTSH (cathepsin H)
- DES (desmin)
- DNAJC12 (DnaJ heat shock protein family (Hsp40) member C12)
- DPYSL3 (dihydropyrimidinase like 3)
- EEF1A2 (eukaryotic translation elongation factor 1 alpha 2)
- FGF13 (fibroblast growth factor 13)
- GDF15 (growth differentiation factor 15)
- GREB1 (growth regulating estrogen receptor binding 1)
- GSTM3 (glutathione S-transferase mu 3)
- HBB (hemoglobin subunit beta)
- HBD (hemoglobin subunit delta)
- HEY1 (hes related family bHLH transcription factor with YRPW motif 1)
- HLA-DRA (major histocompatibility complex, class II, DR alpha)
- HNMT (histamine N-methyltransferase)
- HSD17B11 (hydroxysteroid 17-beta dehydrogenase 11)
- IGFBP3 (insulin like growth factor binding protein 3)
- JMJD6 (jumonji domain containing 6, arginine demethylase and lysine hydroxylase)
- KCND3 (potassium voltage-gated channel subfamily D member 3)
- KCNK3 (potassium two pore domain channel subfamily K member 3)
- LEF1 (lymphoid enhancer binding factor 1)
- LGALS3 (galectin 3)
- MAP1B (microtubule associated protein 1B)
- MARCKS (myristoylated alanine rich protein kinase C substrate)
- MEF2C (myocyte enhancer factor 2C)
- MGLL (monoglyceride lipase)
- MME (membrane metalloendopeptidase)
- NEDD9 (neural precursor cell expressed, developmentally down-regulated 9)
- NR3C1 (nuclear receptor subfamily 3 group C member 1)
- PCCA (propionyl-CoA carboxylase subunit alpha)
- PCGF2 (polycomb group ring finger 2)
- PIP4K2B (phosphatidylinositol-5-phosphate 4-kinase type 2 beta)
- PLPP1 (phospholipid phosphatase 1)
- PTN (pleiotrophin)
- QPCT (glutaminyl-peptide cyclotransferase)
- RASSF2 (Ras association domain family member 2)
- SAT1 (spermidine/spermine N1-acetyltransferase 1)
- SELENOP (selenoprotein P)
- SERINC5 (serine incorporator 5)
- SNAP25 (synaptosome associated protein 25)
- SORBS1 (sorbin and SH3 domain containing 1)
- SOX2 (SRY-box transcription factor 2)
- SPOCK1 (SPARC (osteonectin), cwcv and kazal like domains proteoglycan 1)
- SYT1 (synaptotagmin 1)
- TCF4 (transcription factor 4)
- TGFBI (transforming growth factor beta induced)
- TOX3 (TOX high mobility group box family member 3)
- WSB1 (WD repeat and SOCS box containing 1)

Down-regulated or lower (118):
- KRT14 (keratin 14)
- RAD51AP1 (RAD51 associated protein 1)
- CDC6 (cell division cycle 6)
- FST (follistatin)
- GINS2 (GINS complex subunit 2)
- PAX8 (paired box 8)
- HELLS (helicase, lymphoid specific)
- CDCA8 (cell division cycle associated 8)
- KIF14 (kinesin family member 14)
- TRIP13 (thyroid hormone receptor interactor 13)
- SLPI (secretory leukocyte peptidase inhibitor)
- TK1 (thymidine kinase 1)
- H2AX (H2A.X variant histone)
- SPC25 (SPC25 component of NDC80 kinetochore complex)
- NCAPH (non-SMC condensin I complex subunit H)
- BIRC5 (baculoviral IAP repeat containing 5)
- CDK1 (cyclin dependent kinase 1)
- MCM3 (minichromosome maintenance complex component 3)
- ZWINT (ZW10 interacting kinetochore protein)
- CHEK1 (checkpoint kinase 1)
- RFC4 (replication factor C subunit 4)
- DLGAP5 (DLG associated protein 5)
- GINS1 (GINS complex subunit 1)
- MCM6 (minichromosome maintenance complex component 6)
- PLK1 (polo like kinase 1)
- LIG1 (DNA ligase 1)
- MYBL2 (MYB proto-oncogene like 2)
- DSCC1 (DNA replication and sister chromatid cohesion 1)
- TACC3 (transforming acidic coiled-coil containing protein 3)
- NEK2 (NIMA related kinase 2)
- LMNB1 (lamin B1)
- VAV3 (vav guanine nucleotide exchange factor 3)
- KRT17 (keratin 17)
- HMGB2 (high mobility group box 2)
- MELK (maternal embryonic leucine zipper kinase)
- MAD2L1 (mitotic arrest deficient 2 like 1)
- MCM5 (minichromosome maintenance complex component 5)
- NFIB (nuclear factor I B)
- IGKC (immunoglobulin kappa constant)
- CENPF (centromere protein F)
- FEN1 (flap structure-specific endonuclease 1)
- NCAPG2 (non-SMC condensin II complex subunit G2)
- TPX2 (TPX2 microtubule nucleation factor)
- ENO1 (enolase 1)
- RANBP1 (RAN binding protein 1)
- NUP85 (nucleoporin 85)
- PRC1 (protein regulator of cytokinesis 1)
- SMC2 (structural maintenance of chromosomes 2)
- TMPO (thymopoietin)
- KIF15 (kinesin family member 15)
- MT1E (metallothionein 1E)
- BACE2 (beta-secretase 2)
- CDC20 (cell division cycle 20)
- ASF1B (anti-silencing function 1B histone chaperone)
- APP (amyloid beta precursor protein)
- OIP5 (Opa interacting protein 5)
- CDC25A (cell division cycle 25A)
- NSD2 (nuclear receptor binding SET domain protein 2)
- ATAD2 (ATPase family AAA domain containing 2)
- PSIP1 (PC4 and SRSF1 interacting protein 1)
- PLK4 (polo like kinase 4)
- PPIF (peptidylprolyl isomerase F)
- DTL (denticleless E3 ubiquitin protein ligase adapter)
- RPL39L (ribosomal protein L39 like)
- MCM4 (minichromosome maintenance complex component 4)
- MCM7 (minichromosome maintenance complex component 7)
- FANCI (FA complementation group I)
- SHCBP1 (SHC binding and spindle associated 1)
- GINS4 (GINS complex subunit 4)
- CEP55 (centrosomal protein 55)
- MYBL1 (MYB proto-oncogene like 1)
- CENPU (centromere protein U)
- NUSAP1 (nucleolar and spindle associated protein 1)
- PI3 (peptidase inhibitor 3)
- NDC80 (NDC80 kinetochore complex component)
- PBK (PDZ binding kinase)
- CENPA (centromere protein A)
- MKI67 (marker of proliferation Ki-67)
- CDCA4 (cell division cycle associated 4)
- BUB1 (BUB1 mitotic checkpoint serine/threonine kinase)
- TOP2A (DNA topoisomerase II alpha)
- S100A2 (S100 calcium binding protein A2)
- EBP (EBP cholestenol delta-isomerase)
- KIF23 (kinesin family member 23)
- SFRP1 (secreted frizzled related protein 1)
- HMMR (hyaluronan mediated motility receptor)
- H4C3 (H4 clustered histone 3)
- IGL (immunoglobulin lambda locus)
- DSP (desmoplakin)
- RRM2 (ribonucleotide reductase regulatory subunit M2)
- FOXM1 (forkhead box M1)
- CD24 (CD24 molecule)
- KRT15 (keratin 15)
- KIF20A (kinesin family member 20A)
- BCL11B (BCL11 transcription factor B)
- UBE2C (ubiquitin conjugating enzyme E2 C)
- ZWILCH (zwilch kinetochore protein)
- KCNJ16 (potassium inwardly rectifying channel subfamily J member 16)
- IFRD2 (interferon related developmental regulator 2)
- TTK (TTK protein kinase)
- ASPM (assembly factor for spindle microtubules)
- CDKN3 (cyclin dependent kinase inhibitor 3)
- KIF18B (kinesin family member 18B)
- ASS1 (argininosuccinate synthase 1)
- HPRT1 (hypoxanthine phosphoribosyltransferase 1)
- MCM2 (minichromosome maintenance complex component 2)
- KRT5 (keratin 5)
- BRCA1 (BRCA1 DNA repair associated)
- MCM10 (minichromosome maintenance 10 replication initiation factor)
- CCNA2 (cyclin A2)
- CHEK2 (checkpoint kinase 2)
- DBF4 (DBF4-CDC7 kinase regulatory subunit)
- RAD51 (RAD51 recombinase)
- GTSE1 (G2 and S-phase expressed 1)
- KIF11 (kinesin family member 11)
- RFC3 (replication factor C subunit 3)
- SUV39H1 (SUV39H1 histone lysine methyltransferase)
- KIF4A (kinesin family member 4A)
